BRD-K88955481
Homo sapiens, Harmonizome dataset LINCS L1000 CMAP Chemical Perturbation Consensus Signatures

Set type: small molecule perturbation
Association: gene-small molecule associations by differential expression of gene following small molecule perturbation
Measurement: gene expression by L1000 assay

Increased expression (56):
- CCDC86 (coiled-coil domain containing 86)
- ALG12 (ALG12 alpha-1,6-mannosyltransferase)
- OR2H2 (olfactory receptor family 2 subfamily H member 2)
- HOXB7 (homeobox B7)
- RET (ret proto-oncogene)
- USP18 (ubiquitin specific peptidase 18)
- TNIP1 (TNFAIP3 interacting protein 1)
- SEMA3G (semaphorin 3G)
- NR2F6 (nuclear receptor subfamily 2 group F member 6)
- TCF7 (transcription factor 7)
- XIC (X chromosome inactivation center)
- FLCN (folliculin)
- ENTPD7 (ectonucleoside triphosphate diphosphohydrolase 7)
- CCL17 (C-C motif chemokine ligand 17)
- ZP2 (zona pellucida glycoprotein 2)
- APBB2 (amyloid beta precursor protein binding family B member 2)
- TBX6 (T-box transcription factor 6)
- GDF15 (growth differentiation factor 15)
- FBXL14 (F-box and leucine rich repeat protein 14)
- ATP6V0E2 (ATPase H+ transporting V0 subunit e2)
- UBIAD1 (UbiA prenyltransferase domain containing 1)
- SLC2A11 (solute carrier family 2 member 11)
- FAR2 (fatty acyl-CoA reductase 2)
- AP1G2 (adaptor related protein complex 1 subunit gamma 2)
- ARHGEF9 (Cdc42 guanine nucleotide exchange factor 9)
- ZDHHC17 (zDHHC palmitoyltransferase 17)
- CISD1 (CDGSH iron sulfur domain 1)
- CDKL5 (cyclin dependent kinase like 5)
- MOCS1 (molybdenum cofactor synthesis 1)
- FBXO42 (F-box protein 42)
- TRPV2 (transient receptor potential cation channel subfamily V member 2)
- ENTPD2 (ectonucleoside triphosphate diphosphohydrolase 2)
- RAG1 (recombination activating 1)
- CCR7 (C-C motif chemokine receptor 7)
- RABIF (RAB interacting factor)
- SNRPE (small nuclear ribonucleoprotein polypeptide E)
- TBX10 (T-box transcription factor 10)
- FAM234B (family with sequence similarity 234 member B)
- EIF2D (eukaryotic translation initiation factor 2D)
- ZNF276 (zinc finger protein 276)
- GLT8D2 (glycosyltransferase 8 domain containing 2)
- ASAP2 (ArfGAP with SH3 domain, ankyrin repeat and PH domain 2)
- C11orf16 (chromosome 11 open reading frame 16)
- SLC22A13 (solute carrier family 22 member 13)
- GBX2 (gastrulation brain homeobox 2)
- FGF17 (fibroblast growth factor 17)
- VANGL1 (VANGL planar cell polarity protein 1)
- GPATCH3 (G-patch domain containing 3)
- DSCAM (DS cell adhesion molecule)
- UTP25 (UTP25 small subunit processome component)
- TMEM212 (transmembrane protein 212)
- C12orf43 (chromosome 12 open reading frame 43)
- IRAK4 (interleukin 1 receptor associated kinase 4)
- BANK1 (B cell scaffold protein with ankyrin repeats 1)
- PDHX (pyruvate dehydrogenase complex component X)
- SFI1 (SFI1 centrin binding protein)

Decreased expression (94):
- GNAI1 (G protein subunit alpha i1)
- RPS4Y1 (ribosomal protein S4 Y-linked 1)
- VDAC1 (voltage dependent anion channel 1)
- PAEP (progestagen associated endometrial protein)
- DIO3 (iodothyronine deiodinase 3)
- MRPS2 (mitochondrial ribosomal protein S2)
- KRT84 (keratin 84)
- SYNC (syncoilin, intermediate filament protein)
- FCGR1A (Fc gamma receptor Ia)
- SIK1 (salt inducible kinase 1)
- AFF2 (ALF transcription elongation factor 2)
- HMGB1 (high mobility group box 1)
- MPL (MPL proto-oncogene, thrombopoietin receptor)
- RPL41 (ribosomal protein L41)
- ASIC2 (acid sensing ion channel subunit 2)
- MAML3 (mastermind like transcriptional coactivator 3)
- AKAP13 (A-kinase anchoring protein 13)
- MYOZ3 (myozenin 3)
- TGFBR1 (transforming growth factor beta receptor 1)
- NLGN4Y (neuroligin 4 Y-linked)
- PPBPP2 (pro-platelet basic protein pseudogene 2)
- KANSL1L (KAT8 regulatory NSL complex subunit 1 like)
- SLC11A1 (solute carrier family 11 member 1)
- LINC00652 (long independently transcribed non-coding RNA 652)
- ADAM29 (ADAM metallopeptidase domain 29)
- RPSA (ribosomal protein SA)
- CYLC2 (cylicin 2)
- PPARA (peroxisome proliferator activated receptor alpha)
- IL10 (interleukin 10)
- ZBED2 (zinc finger BED-type containing 2)
- FEM1C (fem-1 homolog C)
- LMO7 (LIM domain 7)
- TBC1D31 (TBC1 domain family member 31)
- VSIG4 (V-set and immunoglobulin domain containing 4)
- PRDX4 (peroxiredoxin 4)
- GABRA5 (gamma-aminobutyric acid type A receptor subunit alpha5)
- NPR3 (natriuretic peptide receptor 3)
- PPP1R3A (protein phosphatase 1 regulatory subunit 3A)
- ZNF81 (zinc finger protein 81)
- XIAP (X-linked inhibitor of apoptosis)
- LOXL3 (lysyl oxidase like 3)
- CTNND1 (catenin delta 1)
- EPHA5 (EPH receptor A5)
- BMP1 (bone morphogenetic protein 1)
- HGF (hepatocyte growth factor)
- COL4A4 (collagen type IV alpha 4 chain)
- RNASEL (ribonuclease L)
- SLCO2B1 (solute carrier organic anion transporter family member 2B1)
- RAB27B (RAB27B, member RAS oncogene family)
- IREB2 (iron responsive element binding protein 2)
- SLC2A4 (solute carrier family 2 member 4)
- SUV39H2 (SUV39H2 histone lysine methyltransferase)
- VPS50 (VPS50 subunit of EARP/GARPII complex)
- TNFRSF13B (TNF receptor superfamily member 13B)
- SLC17A7 (solute carrier family 17 member 7)
- IL18 (interleukin 18)
- ZNF695 (zinc finger protein 695)
- ZNF835 (zinc finger protein 835)
- ZNF80 (zinc finger protein 80)
- SLC7A4 (solute carrier family 7 member 4)
- MAST2 (microtubule associated serine/threonine kinase 2)
- LHX6 (LIM homeobox 6)
- TXNIP (thioredoxin interacting protein)
- SDHAP1 (SDHA pseudogene 1)
- GJA5 (gap junction protein alpha 5)
- IL22 (interleukin 22)
- STAT5B (signal transducer and activator of transcription 5B)
- RPL12 (ribosomal protein L12)
- INSL4 (insulin like 4)
- ZNF185 (zinc finger protein 185 with LIM domain)
- MLLT3 (MLLT3 super elongation complex subunit)
- TIAM2 (TIAM Rac1 associated GEF 2)
- BAD (BCL2 associated agonist of cell death)
- FLRT2 (fibronectin leucine rich transmembrane protein 2)
- SNX29P2 (sorting nexin 29 pseudogene 2)
- TOPORS (TOP1 binding arginine/serine rich protein, E3 ubiquitin ligase)
- KRTAP5-8 (keratin associated protein 5-8)
- AMT (aminomethyltransferase)
- KRT36 (keratin 36)
- RPL10L (ribosomal protein L10 like)
- GCKR (glucokinase regulator)
- STAMBPL1 (STAM binding protein like 1)
- CACNA1G (calcium voltage-gated channel subunit alpha1 G)
- RHOBTB1 (Rho related BTB domain containing 1)
- OR1G1 (olfactory receptor family 1 subfamily G member 1)
- NGRN (neugrin, neurite outgrowth associated)
- NME1 (NME/NM23 nucleoside diphosphate kinase 1)
- PSG7 (pregnancy specific beta-1-glycoprotein 7)
- PRDM1 (PR/SET domain 1)
- TXNL4B (thioredoxin like 4B)
- ACRV1 (acrosomal vesicle protein 1)
- SSTR4 (somatostatin receptor 4)
- PRPH2 (peripherin 2)
- CYP2B6 (cytochrome P450 family 2 subfamily B member 6)
